PRSS27
Homo sapiens, CM4AI KOLF21J CRISPRi Gene Perturbation Atlas, Harmonizome

Up-regulated genes (237):
CHRNG, FBXO39, TSGA10IP, POU3F2, FAM237B, FRMD8, HIGD1C, TPBGL, KLHDC8A, EZHIP, AMBN, SLA, HLA-DOA, OTOF, HLA-DQA1, LY6G6C, EOLA2, HPGD, ABCC9, PCDHGB7, ZMYND15, TNFSF10, CYP2W1, UGT3A1, CABP4,
TBX1, CRYBB3, IZUMO3, GPR150, TANC2, DICER1, GLYATL1B, CACNA1S, NIP7, MB, JAK2, ZNF843, SERPINA5, SAA2, GLIPR1L2, COL6A5, GNG8, LTB, DNAJB13, IL22RA1, CLCF1, RIN1, CYP3A43, MED9, SERTM2,
ANGPTL8, C1GALT1C1L, ITGA3, CDC20B, ALPK2, OR11A1, INHBC, MID1IP1, UMOD, KIF1B, NPFFR1, NGLY1, CFAP184, SH3TC2, SVOP, ZNF593OS, LEP, TCP11L1, CDSN, LAIR1, AANAT, INCA1, PCDHB11, IFNE, CYP26A1,
FOXA2, MRAP, MAP3K7CL, PLGLB1, ABCC3, TMEM204, MMP20, C13orf46, SMCO1, GIMAP4, DNMT3A, ULBP1, SOSTDC1, TAS1R1, EXOSC10, PSMC3, PTH, MMD2, CACNA2D4, TBXA2R, IL10, RSPH4A, CD34, UCN, TMEM191C,
MKNK1, AMTN, SBSN, RASGRF1, PRICKLE4, CASR, AGO2, EVPL, PNPLA1, SELL, HMX3, BARX2, FIBIN, EDN2, CYP3A4, MIP, PLPP4, PHOSPHO1, RNF39, ANXA2R, UPB1, CD244, STRA8, SPOCK2, HEPN1,
GH2, RNASE6, KRTAP4-1, ALG14, RUNX3, PATE2, PDZD9, OR6A2, TTBK1, FXYD2, IL1B, PPBP, NAT16, ZC3H3, IFNK, CDH12, SPMIP11, KLRF1, OXGR1, CXCL13, DNMT3L, OR4D1, TTC22, ZBED5, NACA2,
ADAM33, MUC19, PLET1, RAX2, WAS, CFAP47, H2BC3, TPH1, PNMA6F, VEGFA, ACY1, OR1R1, MRPL30, KLRF2, ELOA2, ITGAL, ASCL1, MRPL3, TSPAN8, TPRX1, HSD3B7, VSTM1, SLC16A1, PDE7B, KRT17,
BZW1, ADGRA1, GPAT2, LRRC19, CDX1, HMGCLL1, MEIKIN, SLC22A16, LOC107986837, RAD51AP2, PRDM8, SOD2, DLK1, P2RY13, DMBX1, NIPSNAP3B, GON7, PBOV1, FOXG1, C11orf91, VAMP8, OR6C76, ACTL10, CYP27B1, AKR7L,
LDAF1, PCDH12, TRPC7, SLC38A8, OC90, PRR30, LCN10, MS4A6E, SMKR1, CST4, NFILZ, KLF2, HBZ, ENTPD6, ICAM2, KIFAP3, GNGT2, SMIM38, FIMP1, H1-6, SECISBP2L, OR6P1, ZNF525, ARSF, HEPHL1,
PLAAT1, POPDC2, BICRA, OR5AR1, LONRF3, NDRG1, WDR13, GOLGA8J, VCX3B, ZNF764, PDE5A, POTEI
